# GSE151588 SRI-37330 Hs Islet

Organism: Homo sapiens
Source: Enrichr library Diabetes Perturbations GEO 2022
Set type: genes differentially expressed in disease samples or models against controls
Resource: https://appyters.maayanlab.cloud/#/Gene_Expression_T2D_Signatures

Up-regulated or higher (148):
- S100A4 (S100 calcium binding protein A4)
- FGF10 (fibroblast growth factor 10)
- LY86 (lymphocyte antigen 86)
- ORM2 (orosomucoid 2)
- HTR3B (5-hydroxytryptamine receptor 3B)
- ARL14 (ARF like GTPase 14)
- FUT7 (fucosyltransferase 7)
- MYH6 (myosin heavy chain 6)
- CCL14 (C-C motif chemokine ligand 14)
- GUCA1C (guanylate cyclase activator 1C)
- LTB (lymphotoxin beta)
- PLA2G1B (phospholipase A2 group IB)
- MSH4 (mutS homolog 4)
- MT3 (metallothionein 3)
- CCR9 (C-C motif chemokine receptor 9)
- GJA5 (gap junction protein alpha 5)
- MESP2 (mesoderm posterior bHLH transcription factor 2)
- CYP2W1 (cytochrome P450 family 2 subfamily W member 1)
- BUB1B-PAK6 (BUB1B-PAK6 readthrough)
- DSC1 (desmocollin 1)
- ZNF511-PRAP1 (ZNF511-PRAP1 readthrough)
- MPO (myeloperoxidase)
- EMX2 (empty spiracles homeobox 2)
- SRY (sex determining region Y)
- PGA5 (pepsinogen A5)
- HCRTR1 (hypocretin receptor 1)
- AMY2A (amylase alpha 2A)
- KLRF1 (killer cell lectin like receptor F1)
- DDX4 (DEAD-box helicase 4)
- HES7 (hes family bHLH transcription factor 7)
- ALLC (allantoicase)
- ALOX15 (arachidonate 15-lipoxygenase)
- CHURC1-FNTB (CHURC1-FNTB readthrough)
- UBE2U (ubiquitin conjugating enzyme E2 U)
- SCT (secretin)
- PGA4 (pepsinogen A4)
- TBC1D3 (TBC1 domain family member 3)
- LY75-CD302 (LY75-CD302 readthrough)
- HOXA4 (homeobox A4)
- PSORS1C2 (psoriasis susceptibility 1 candidate 2)
- GGTLC2 (gamma-glutamyltransferase light chain 2)
- RPS4Y1 (ribosomal protein S4 Y-linked 1)
- GPR171 (G protein-coupled receptor 171)
- RESP18 (regulated endocrine specific protein 18)
- KDM5D (lysine demethylase 5D)
- TMT1B (thiol methyltransferase 1B)
- CST6 (cystatin E/M)
- KLF17 (KLF transcription factor 17)
- ADAMTS3 (ADAM metallopeptidase with thrombospondin type 1 motif 3)
- NLGN4Y (neuroligin 4 Y-linked)
- MUC5B (mucin 5B, oligomeric mucus/gel-forming)
- USP9Y (ubiquitin specific peptidase 9 Y-linked)
- SCEL (sciellin)
- TAS1R1 (taste 1 receptor member 1)
- FAM3D (FAM3 metabolism regulating signaling molecule D)
- LRG1 (leucine rich alpha-2-glycoprotein 1)
- AZU1 (azurocidin 1)
- THRSP (thyroid hormone responsive)
- PCDHGC5 (protocadherin gamma subfamily C, 5)
- CNTFR (ciliary neurotrophic factor receptor)
- ADH7 (alcohol dehydrogenase 7 (class IV), mu or sigma polypeptide)
- ZNF683 (zinc finger protein 683)
- SLC12A3 (solute carrier family 12 member 3)
- IGFN1 (immunoglobulin like and fibronectin type III domain containing 1)
- C4B_2 (complement component 4B (Chido/Rodgers blood group), copy 2)
- MUC5AC (mucin 5AC, oligomeric mucus/gel-forming)
- CDKL4 (cyclin dependent kinase like 4)
- OR2I1 (olfactory receptor family 2 subfamily I member 1 (gene/pseudogene))
- GOLGA8G (golgin A8 family member G)
- TEX19 (testis expressed 19)
- ATP4B (ATPase H+/K+ transporting subunit beta)
- MSLN (mesothelin)
- AKNAD1 (AKNA domain containing 1)
- SYCE3 (synaptonemal complex central element protein 3)
- TMEM253 (transmembrane protein 253)
- MYBPC3 (myosin binding protein C3)
- AKR1C4 (aldo-keto reductase family 1 member C4)
- TACR2 (tachykinin receptor 2)
- TBC1D3L (TBC1 domain family member 3L)
- ZFY (zinc finger protein Y-linked)
- DDX3Y (DEAD-box helicase 3 Y-linked)
- NPIPA2 (nuclear pore complex interacting protein family member A2)
- INSL4 (insulin like 4)
- CCDC73 (coiled-coil domain containing 73)
- MXD3 (MAX dimerization protein 3)
- CACNG6 (calcium voltage-gated channel auxiliary subunit gamma 6)
- CYP21A2 (cytochrome P450 family 21 subfamily A member 2)
- LGALS9B (galectin 9B)
- CCER2 (coiled-coil glutamate rich protein 2)
- CGA (glycoprotein hormones, alpha polypeptide)
- FOXN1 (forkhead box N1)
- CUZD1 (CUB and zona pellucida like domains 1)
- GUCA2B (guanylate cyclase activator 2B)
- UGT3A1 (UDP glycosyltransferase family 3 member A1)
- PKD2L1 (polycystin 2 like 1, transient receptor potential cation channel)
- HSPE1-MOB4 (HSPE1-MOB4 readthrough)
- IFI44L (interferon induced protein 44 like)
- TMPRSS9 (transmembrane serine protease 9)
- SERPINI2 (serpin family I member 2)
- SYCN (syncollin)
- CGB7 (chorionic gonadotropin subunit beta 7)
- PPP1R3A (protein phosphatase 1 regulatory subunit 3A)
- TMSB4Y (thymosin beta 4 Y-linked)
- TRIM10 (tripartite motif containing 10)
- FCRL1 (Fc receptor like 1)
- CCL15 (C-C motif chemokine ligand 15)
- SFTA2 (surfactant associated 2)
- UBE2NL (ubiquitin conjugating enzyme E2 N like (gene/pseudogene))
- PGBD3 (piggyBac transposable element derived 3)
- FATE1 (fetal and adult testis expressed 1)
- BCAS1 (brain enriched myelin associated protein 1)
- OR52N2 (olfactory receptor family 52 subfamily N member 2)
- SPACA4 (sperm acrosome associated 4)
- SLC10A6 (solute carrier family 10 member 6)
- SAA2-SAA4 (SAA2-SAA4 readthrough)
- SI (sucrase-isomaltase)
- GRK7 (G protein-coupled receptor kinase 7)
- UTY (ubiquitously transcribed tetratricopeptide repeat containing, Y-linked)
- WDR49 (WD repeat domain 49)
- GSTT2 (glutathione S-transferase theta 2 (gene/pseudogene))
- AGMO (alkylglycerol monooxygenase)
- RBPJL (recombination signal binding protein for immunoglobulin kappa J region like)
- FRG2 (FSHD region gene 2)
- PRSS1 (serine protease 1)
- GPR75-ASB3 (GPR75-ASB3 readthrough)
- CD40LG (CD40 ligand)
- PRR5-ARHGAP8 (PRR5-ARHGAP8 readthrough)
- EGR1 (early growth response 1)
- NRAP (nebulin related anchoring protein)
- CPA1 (carboxypeptidase A1)
- SP9 (Sp9 transcription factor)
- ORM1 (orosomucoid 1)
- OTOP3 (otopetrin 3)
- PRG2 (proteoglycan 2, pro eosinophil major basic protein)
- NOX1 (NADPH oxidase 1)
- EIF1AY (eukaryotic translation initiation factor 1A Y-linked)
- LGALS9C (galectin 9C)
- ANKDD1B (ankyrin repeat and death domain containing 1B)
- FOXN4 (forkhead box N4)
- ZNF474 (zinc finger protein 474)
- NGEF (neuronal guanine nucleotide exchange factor)
- TNFSF14 (TNF superfamily member 14)
- TBX5 (T-box transcription factor 5)
- PNLIPRP2 (pancreatic lipase related protein 2 (gene/pseudogene))
- XKRX (XK related X-linked)
- VGLL1 (vestigial like family member 1)
- SELP (selectin P)
- RSPH10B2 (radial spoke head 10 homolog B2)

Study: GSE151588
